Organism: Mus musculus
Source: Enrichr library RNAseq Automatic GEO Signatures Mouse
Set type: genes differentially expressed between conditions of a GEO RNA-seq study

Up-regulated or higher (250):
1600014C10Rik, 2510009E07Rik, Abcb1a, Abi3, Acp5, Acsl1, Actn1, Adamdec1, Adap1, Aebp2, AI607873, Aicda, Alas1, Arid5b, Atp6v1c1, AW011738, Bcl2l11, Bhlhe40, Bmp2, Bmper, C1rl, Ca2, Camk1, Carmil3, Casp8,
Ccnd2, Ccr6, Ccrl2, Cd200, Cd274, Cd300lf, Cd72, Cdk5r1, Ceacam16, Cercam, Cers6, Cfp, Clec4a4, Clec4n, Clec5a, Clmp, Coch, Coro2a, Coxfa4l3, Csf3r, Csprs, Cst7, Ctsc, Cxcr2, Cyp4f18,
D430019H16Rik, Dab2ip, Ddt, Dennd3, Dhx58, Dll4, Dmxl2, Dok3, Dram1, Drc5, Dtx3l, Eci3, Edem1, Etnk1, Fabp5, Fam43a, Ffar2, Fhl3, Flvcr1, Fut4, Gapdh, Gbp7, Gch1, Gcnt2, Ggct,
Ggta1, Glipr2, Gm12250, Gm15931, Gm19680, Gm43802, Gm5345, Gngt2, Gpr55, Gpr84, Gprin2, Gstt1, Gsr, Hat1, Hif1a, Hip1, Ifi203, Ifi204, Ifi209, Ifi213, Ifih1, Ifit1, Ifit2, Ifit3, Ifit3b,
Ifitm3, Ifitm6, Ift57, Ighe, Ighg1, Ighg2b, Ighg2c, Ighv1-55, Ighv1-59, Ighv1-82, Ighv6-3, Igkc, Igkv17-127, Igkv2-109, Igkv4-57, Igkv4-61, Igkv4-68, Igkv4-72, Igkv4-74, Igkv4-79, Igkv6-15, Il1rn, Il4ra, Inpp5b, Irf7,
Irgm1, Isg15, Isg20, Jak3, Jchain, Kcnk6, Kcp, Lactb, Lcp2, Lgals9, Lgmn, Lilrb4a, Lpcat2, Lst1, Lysmd2, Man1a, Mapk8ip1, Mdh2, Mdk, Mex3a, Mmp14, Mndal, Mov10, Mrc2, Msr1,
Msrb1, Myh3, Myo1e, Mzb1, Nampt, Ndrg2, Ndst1, Nlrc4, Nod1, Npl, Oas1a, Oas2, Oas3, Oasl2, Osm, P2ry13, Parp9, Pcbp4, Pdcd1lg2, Pglyrp1, Pgs1, Phf11b, Phf11d, Pilra, Pira1,
Pira2, Pirb, Pla2g4a, Pla2g7, Plau, Plscr1, Pnp, Pou2af1, Ppdpf, Ppm1j, Ppp1r14a, Prdx5, Prg2, Ptpn1, Ptpn3, Pygl, Rab29, Rab38, Radil, Rasgef1b, Relt, Rfc5, Rhoq, Ric1, Rigi,
Rnasel, Rnf149, Rogdi, Rras2, Rsad2, Rtp4, Ryr3, S1pr3, Sash1, Scin, Sema3f, Sema4d, Sema7a, Serpina3g, Sirpa, Slamf6, Slc16a14, Slc16a3, Gda, Slc25a19, Slc7a8, Socs3, Speer1d, Speer1h, Spint1,
Spon1, Stat4, Sting1, Ston2, Sucnr1, Susd2, Syk, Syn3, Tarm1, Tlr1, Tlr7, Tmem131l, Tmem151b, Tmod2, Tppp3, Treml6, Trim30d, Trim34a, Ttyh3, Vav2, Wsb2, Xaf1, Zbp1, Zbtb18, Zc3h12d

Down-regulated or lower (250):
Myo6 Notch4 Clec12a Pla2g4f Gm17976 Sned1 Ly6g5b Kcnj3 Per3 Psd2 Ctxnd1 Dpyd Trdc Trbv5 Pianp Cd200r1 Hlf Cd40lg Olig1 Spef1l Sec31b Zfp36 Homer2 Cyp8b1 Bpifb3
Cldn1 R3hdml Pbx1 Klrg2 Lef1 Cd33 Xlr Dpep2 Tlr11 Rhox4g Jmy Cd300ld4 Angpt1 Il17rb Abca6 Mturn Dgka Tent5a Calm4 St18 Deptor Ehbp1 Arsb Rtl8c Hdhd5
Ror1 Serpinf2 Pcdh18 Pde5a Tppp Skap1 Cbr2 Cd3e Dennd2d Scart2 Slc23a4 Clec9a Trat1 Ccdc170 Myh15 Lrrc1 Cnga1 Ryr1 Plpp1 Il1rl2 GM14790 Fgf11 Zfp967 Dsg1b Trac
Pdzk1 Serpinb8 Trbv13-1 Trgc1 Cxcr6 Stx17 Tgm4 Slc27a6 Tlcd2 Ccr8 Trbc2 Cd3g Cyp27a1 Ephx1 Etv1 Coro2b Lpar3 Ccser1 Lingo4 Rtl8a Cep128 Tdh Xkrx Zc3h12c Slc6a12
Adcy9 Wscd2 Npr2 Cd96 Prkce Cd209f Ephb6 Tex14 Tgfb3 Tmem238 Txndc16 Sntb1 Fgfr1 Tcp11l2 Hepacam2 Dhrs7 Cd36 Cyp2ab1 Lpar6 Csad Gprin3 Slc41a2 Cacnb2 Cadm1 Zfp449
Xylt1 Tgfbr3 Cd3d Cd209g Dapl1 Plxdc1 Slc35f2 Trbv1 P2ry1 Gm3336 Bcl11b Ehf Olr1 Pdzk1ip1 Il18r1 Card14 Cfh Gm13146 Itm2a Farp2 Slc6a13 Angel1 Stra8 Fndc7 P3h2
Nlrc3 Itga1 RP23-108H19.3 Tnik Itsn1 Fcrl2 Sgsm3 Ptgir Vkorc1l1 Cd226 Zdhhc2 Dsg1a Trgc2 Fbln5 Lat Slc31a2 Zfp704 Scart1 Amer1 Naalad2 Clec1b Chp2 Alpl Trbv13-2 Clec4b2
Il17re Trf Sfxn3 Arnt2 Themis Srgap3 Trbc1 Rnf150 Serpinf1 Kcnk10 Gsdme Srpx2 Cd207 Fmnl2 Myom1 Vwce Khdc1c Camkk2 Enpp5 Cd209e Prkcq Abca5 Bpifb2 Rbpj Atf3
Nid2 Fos Epcam Scube3 Atosa Ccr10 Fndc10 Faah Bahcc1 Nlrp1b Rorc Col17a1 Shroom1 Cdk14 Sult1a1 Lmo1 LHFP Slc18b1 Fndc4 Itk Thra Gstp-ps Mucl1 Myb Cd300ld3
Myl9 Fgd6 Mgl2 Rtl9 Cep126 Myo15a Cd99l2 Patj Tnni2 Gpr141b Tdrp Cenpv Serpinb10 F2rl2 Ltb4r1 Hpgd Podn Slc22a5 Entrep3 Esyt3 Cd163 Irag1 Zfp157 Tmeff1 Aqp3

Gene set: Ln Cd11C Subq Kpc GSE126356 1
Study: GSE126356
